Organism: Homo sapiens
Source: CM4AI KOLF21J CRISPRi Gene Perturbation Atlas, Harmonizome

Up-regulated genes (293):
ERVV-1, SPMIP6, BTG4, MS4A4E, MT1G, NIPSNAP3B, SLA, GH2, SF3A3, LCA5L, CLBA1, H2BC26, NADK, SLC10A4, LGALS4, ITGA8, ZNF419, GALR3, FBXL22, VWA5B1, PLCD4, IFT70B, CACNG1, SNRPD2, CSMD3,
ELOVL4, ZAN, BAZ1B, NAPSA, GPRC6A, RXFP1, SLC5A7, ANXA1, LAMB4, LSP1, HTR3E, NR2F6, CFAP126, RAD21L1, FAM153A, VN1R1, LMOD2, INHBA, PRH2, GPR149, GHITM, ZBTB7C, ZNF285, SGCG, IL20RA,
OR2A14, ATE1, CRLF2, CACNA1B, AMER2, ZNF99, TFPI, CYP27A1, ACTG2, CNOT10, PLEKHN1, SPEF1, AMPH, KLRG2, ZNF730, SHE, NSG2, NOTO, REXO4, SCD, NAA11, PLSCR5, RELN, CEP85L, DEFB107B,
ADAM2, TIGAR, CYP2C19, MSC, CIB3, KCNJ12, TUBB8, TDRD9, TRIM26, HK3, NABP2, CSF1R, SHBG, RCCD1, SFRP4, BTK, CES4A, POLR2B, KCNH3, NODAL, TLR6, MYCN, BEST3, FAM186B, UNC13C,
CNR2, LRG1, TNFRSF10C, TTPAL, VHL, CR1, C1QTNF1, MED18, KCNJ13, DNAJC12, BOLL, ZEB2, DAND5, GOLGA6L10, PLA2G5, CAPN3, APOA2, GJB5, P2RY8, SHC4, LCORL, ARMCX3, HNF1B, MYORG, WFDC1,
FEM1B, TPTE2, RGPD6, AQP1, RAP2B, SCN2B, RPL35A, PCDHGA11, REM2, RPL10A, DPYD, LY6G6D, SLC51B, ASIC3, CCNI2, A2M, PSCA, OASL, TBX15, OVCH1, SLC6A7, TMEM52B, YIPF7, VPS25, PRKAG3,
ABTB1, SLC31A2, IKBKB, FLRT3, RFPL1, TUFT1, MUC19, KCNU1, VWDE, SLC17A8, NPIPA5, CDC5L, RPS6, IRX4, TACR2, FGL1, DNAI7, MATCAP2, IFNL4, CIAO2B, GNRHR, TXNRD1, LGALS7B, CTSO, MEX3A,
NDUFB5, IL19, HLA-DPA1, C11orf86, YPEL4, NPNT, SAG, LRRC36, NSD2, PUM3, PTX3, MMP15, PTPN20, PCDHGA5, OR51I2, INSL3, MAGEB17, DEFB109B, RUNX3, DDX42, SLC22A14, NKAPL, PCGF3, WSCD2, FABP12,
HLA-DMB, PLA2G4B, USP26, KRT222, TTC9B, SERPINA11, ZNF843, VPS53, SP3, TMEM45A, SMIM34, PPEF2, SERINC3, LTC4S, DRD3, SOCS5, SLITRK1, WARS2, TMDD1, SHPRH, TEX46, GREM1, PCDHGB5, AP3B1, MANSC1,
USP36, PCDHAC2, XKRX, SYNE3, OR11A1, TRIM60, CDKN2C, SUN2, MTMR8, CHRNB3, LDHD, CRTAC1, WAS, NOX3, ALG12, ALDH8A1, CALHM3, MIA, GDA, C10orf53, CTRB1, SMPD3, FCHSD2, MYL12B, OTX1,
ISL2, GABRG1, SPATA16, TMEM86B, LOC124900192, MPL, TGM1, TRIM55, CADM1, FAM167A, PHF24, IAPP, VSIG1, ATP12A, PCDHB4, GRK7, ANKRD33, ABCG8, KPNA7, VPS37A, PXT1, TRIM73, ARHGEF9, CD200R1, DUOXA1,
ZC3H11D, PALM, A4GALT, C2CD4B, ACSS1, TRDN, PPP1R16B, PDZRN4, DGCR6, ALPG, COMMD1, ASB9, BDKRB2, FBLN7, BHLHA9, SPMIP3, CTF1, PCDHB12

Silenced gene: XRCC5
